Set: STAT1
Species: Homo sapiens
Database: Harmonizome dataset LINCS L1000 CMAP CRISPR Knockout Consensus Signatures
Description: signal transducer and activator of transcription 1, 91kDa. The protein encoded by this gene is a member of the STAT protein family. In response to cytokines and growth factors, STAT family members are phosphorylated by the receptor associated kinases, and then form homo- or heterodimers that translocate to the cell nucleus where they act as transcription activators. This protein can be activated by various ligands including interferon-alpha, interferon-gamma, EGF, PDGF and IL6. This protein mediates the expression of a variety of genes, which is thought to be important for cell viability in response to different cell stimuli and pathogens. Two alternatively spliced transcript variants encoding distinct isoforms have been described. [provided by RefSeq, Jul 2008] (NCBI Entrez Gene Database, 6772)
Link: https://ncbi.nlm.nih.gov/gene/6772
Set type: gene perturbation
Association: gene-gene associations by differential expression of gene A following perturbation of gene B
Measurement: gene expression by L1000 assay

Increased expression (250):
S100A8, MAP7, SELENOP, NUSAP1, S100A9, RAMP1, SERPINF1, AEBP1, RNASE1, COMP, SDC2, HMGB2, STEAP1, SMC1A, COL6A2, FASN, CALD1, GJA1, CTSK, SPON2, DCK, FBLN1, GUCY1A1, HOPX, ADIRF,
SPARCL1, COLEC12, GPX3, VCAM1, APOBEC3G, TSPAN4, FGFR3, ALDH2, CD14, GLUL, TMEM14B, INSIG1, NPTX2, ISYNA1, TGFB3, DYNLT1, CD99, FCGRT, SLCO4A1, CHI3L1, IGFBP1, LYZ, TMEM176B, CD300A, RARRES2,
CPE, KCNE4, SPON1, TYROBP, HMGB3, SKIC2, CLEC2B, CEL, RIN2, COL6A1, PLK1, CRYL1, TMEM158, ASPN, TIMP3, GLOD4, MMP9, ENPP2, PLN, AKAP7, RAPSN, SLC37A4, DAPK1, RBM3, FRZB,
ENPP1, RGS5, NNMT, CILP, UGT2B15, PERP, GRAMD4, ADH1C, CD320, NUP54, GINS1, LPAR1, COL6A3, MS4A6A, FIS1, LPAR6, LST1, SPINK2, RACGAP1, DCXR, ANXA4, F13A1, AKR7A3, PRDX4, GNG10,
TNS3, TXLNA, FUCA1, PSMA6, NMU, TBC1D16, APMAP, MCF2L, LRRC15, GUCY1B1, SDC1, COPS7A, TYMS, UAP1, PDGFA, C1R, PDGFD, BLNK, CEP43, FAM149A, TMEM106C, CSTA, RAB20, DCN, RAB40B,
TBC1D9, PLA2G2A, BAD, CAPZA2, PDLIM3, PI3, CLEC7A, CPT1A, AKR7A2, PSMA2, AMBP, ADH1B, FAIM, RNASE6, MAD2L1, EVL, SLC29A1, ALDH1L1, LGALS2, PLXNC1, NELL1, WTAP, ATF1, GPNMB, SORBS1,
HMGB1, BAG6, SAMSN1, CCN5, CDK1, ESR1, CLEC10A, POLR2B, IMPA2, CREBL2, ALDOA, MAOA, UGT2B17, CASP1, CLIC2, TMPO, ZSCAN31, CLEC3B, TBCD, APIP, MN1, ANGPTL2, RAB25, HSD11B1, HBB,
CRISPLD2, FPR1, PROM1, PRRX1, IDO1, RRM2, HMGN5, TBP, PANK3, MREG, CA2, PEX3, DLGAP5, KANK2, NUP43, LCN2, HDAC1, TDO2, SLC4A7, YWHAE, CFI, PDGFRL, UNC119B, ANPEP, EPYC,
CD34, IFNGR1, S100A2, S100A7, FCGR2B, SKAP2, MCUB, ELK3, ELP5, ST18, PTGIS, ADAM9, RBX1, BIRC5, EPHX1, NEMP1, S100A12, SLIT2, FBXO5, PEX2, MAT1A, BMI1, RPS6KA5, TMEM70, C6,
STON1, ENO1, RAD21, NEK4, TRAPPC2L, SNRPG, HNRNPA3, LGALS4, PAGE4, EML3, CD209, TPSAB1, DDX39A, MEA1, GRHL2, SLC27A5, SLC38A1, SEC23A, KATNA1, MYO5C, TEX30, ITGAE, PSMB1, IL7R, CCNG2

Decreased expression (249):
STAT1 HSPA1A MX1 IFI44L ISG15 IFIT1 IFI27 DKK1 BAMBI CRYAB SFTPB KRT7 TNFSF10 ZMAT3 IL32 RELB LGALS3BP IFIT3 LCP1 LMCD1 TP53I3 IFI44 WDR7 MAMLD1 MAGEA3
ALCAM LBH IRF9 CREB3L2 IFI6 CEMIP DNAJB2 FLRT3 TRIM22 MVP ABLIM1 WIF1 OXTR CYP4B1 PLIN2 ARL4A ARMCX2 OAS1 FOLR1 RRS1 IKBKE BST2 COBL PRSS21 CXCL8
RBM34 LRRN3 CHD7 OAS2 MT1X CADM1 TCIM NTRK2 TENT5A TCN1 TARBP1 TNNC1 KLK11 RBMS1 NKX2-1 SPATS2L ZNF91 RTN2 PDLIM1 ELF5 SP100 OXA1L KLF6 MKNK2 RTCA
SPOCK1 SOX10 ERAP2 GALC ANXA1 CDKN1A MAGEA12 RND3 DLK1 PSAT1 NFATC3 OPTN RRAGD LAMP3 CAPN3 UCP2 ID3 TGFBR3 EIF1AY KRT81 ABAT KRT14 SERPINE2 MYBPC1 MAL
KLF5 JUNB SLC12A2 SGK1 ARMCX3 ARHGEF6 NRCAM IFIH1 CDH2 H2BC5 SNAP25 POPDC3 HERC6 OAS3 SFTPA2 WARS1 PDE4B LAMC2 BCL3 ELMO1 KLF7 STATH IGFBP5 PRKCA AZU1
SLC6A14 SP110 IL2RG CALB1 HSPH1 TAP1 PSMB8 PPARG PTK2 TUBB6 TMEM100 PAK1 RNF128 PON2 PKIA NUDT9 MT1HL1 AKR1B1 ADGRL2 PADI2 PDZK1IP1 RAB11FIP1 GUCY2C NUDT4 HERC5
KBTBD11 NEDD9 ATP8A1 GPRC5A ENDOD1 ITK RIGI STXBP6 TNFAIP3 CSRP3 INPP4B ACTA1 PHLDA1 HTATIP2 MFAP3L CD55 IGF1R PLAUR CAPRIN2 CLDN10 RGS4 SH3YL1 HCP5 CEACAM1 CRISP3
ANOS1 NTS CRABP1 S100A11 AIM2 SLC75A1 GAD1 GAP43 NEBL RASGRP1 TUBA4A MXI1 CLIC5 BMP2 HSPA12A LRRC8D PARP12 RAB29 TIPARP KRT17 NR4A2 GPM6B CYP1A1 ANXA3 XAF1
WIPI1 MT1G ANK2 TNIK MYOF KRT23 IRS2 GABRE IRF7 PPP1R15A FXYD5 NEFM NME4 LRP4 PIP5K1B CXCL12 BDNF NES EGR1 S100A10 EDNRB NPR3 ZCCHC2 BAX FAXDC2
IER2 KCNJ16 ST6GALNAC5 NIPSNAP1 HACD1 PMEPA1 SMAD3 PEG10 LIF OSBPL9 SELL MYO1C HLA-F AFTPH MPO SMPX SOX9 FOSB AQP3 H2AC6 COL9A3 NARS1 SLN MT1H
